Set: CPC001 VCAP 24H-imd 0354-10.0
Species: Homo sapiens
Database: Enrichr library LINCS L1000 Chem Pert
Set type: genes differentially expressed after treatment with a drug or compound
Resource: https://clue.io/

Up-regulated or higher (141):
AASS, ABL1, ACTG1, ADAMTS8, ADCY2, ADD3, ADH5, ADRA2A, AKR1C2, AKT1, ALOX5AP, ANK2, ANKRD12, ANP32A, APBA1, APC, APOE, ARHGAP12, ARHGAP28, ARHGEF18, ATG9A, ATP2B1, ATP2B3, B9D2, BAG4,
BATF, BAX, BRAP, BTD, C11orf71, C2CD2L, C2CD5, CA12, CALD1, CAPN10, CASKIN2, CBFA2T2, CBLL1, CCDC106, CCDC92, CCL25, CCND1, CD81, CDC25B, CDHR1, CDK2, CDKN2D, CEP72, CFAP45, CHRDL1,
CLCNKB, CLN3, CLPX, COCH, CORIN, CORO2B, COTL1, CRBN, CREB3L1, CTSB, CUL9, CYP2W1, DARS1, DBH, DCAF10, DLGAP1, DNAJC6, DNMT3L, DPYSL4, DSG2, DTL, DTNA, EDA2R, EIF5B, ELP3,
EP300, EP400, ERLIN1, ETV2, EZH1, FAM53C, FBXO9, FERRY3, FOXC2, GATD3, GFAP, GNAT1, GNB5, GNG5, GUF1, HAVCR1, HBB, HLA-DRB4, HSD17B11, IL15, IL22RA1, INHBE, INVS, IQCH, KIF18B,
LGALS4, LMO4, LRPAP1, MTMR7, NAXD, NOTCH1, NPEPL1, NQO2, NUDT21, PAX4, PDE4DIP, PIGF, PKP3, PLCE1, POU3F2, PPID, PRCP, PSMB5, PTGDR, PTK2B, PTPN13, RBM15B, RENBP, RNF34, RPA1,
RREB1, RRP8, SLC25A13, SORBS3, SYNGR3, TALDO1, TANC2, TANK, TCF12, TCP11L1, TRIM13, UNC93B1, UTP25, VWA7, YIPF1, ZFAND5

Down-regulated or lower (129):
AASDHPPT, ABCC6, ACOX1, ACSL5, ACTR5, ADGRA2, ADGRB3, ADGRE3, AFF1, AGK, AMD1, ANKRD36BP2, APAF1, APOC4, ARAP3, ARFGAP1, ASB1, ASGR2, ATP2C1, ATP6V1D, ATP8B4, ATP9A, BAD, BCAT1, BEND5,
BRCA2, C19orf53, C8A, CACNG2, CALR, CAPNS1, CAPRIN2, CASP3, CASP7, CD47, CDC14A, CDC25A, CDC42BPA, CDHR5, CENPA, CES3, CETN3, CHD9, CLIC4, CMA1, CMPK1, CNTLN, COA1, COL4A6, COPB2,
CPNE3, CSTF1, CYP1A1, DAXX, DBN1, DDX17, DEGS1, DENR, DEPP1, DFFA, DKC1, DKK3, DLK2, DOT1L, DUSP3, DUSP7, EED, EFCAB14, EFNA4, EGFR, ESRRA, FBXO11, FERMT2, FGFR2, FN3K,
GABRR2, GK, GRK3, GTF2A1, GTPBP4, H2AC8, HMBS, HNRNPL, HROB, IPO7, KDSR, LINC01565, LSR, MAPKAPK2, ME2, MTFR1, MYL9, NGRN, NIBAN1, NT5DC2, NUS1P3, ODR4, OXCT1, P4HA2, PIP4K2B,
PLS1, PPP1R13B, PRKACA, PSME2, PSMG1, RAB27A, RECK, SMNDC1, SPTAN1, SRC, STAT5B, TARBP1, TATDN2, TGFBR2, TIMM17B, ZC2HC1C, ZNF232, ZNF783, ZNF787, ZNF79, ZNF821, ZNF862, ZNF91, ZNHIT2, ZNHIT3,
ZNHIT6, ZSCAN12, ZSCAN16, ZYX
